Organism: Homo sapiens
Source: Enrichr library LINCS L1000 Chem Pert Consensus Sigs
Set type: genes differentially expressed after treatment with a drug or compound
Resource: https://maayanlab.cloud/sigcom-lincs/#/Download

Up-regulated or higher (246):
ABAT, ACOT7, ACSL1, ACTA1, ADCY1, ADCY9, ADGRL2, ADO, AGT, AKR7A2, AKR7A3, AMIGO2, ANK2, ANKMY2, ANKRD11, ANPEP, ANXA5, APLP1, APOBEC3G, ASRGL1, ATP6V1D, ATXN1, AUTS2, AZGP1, BAD,
BARD1, CA2, CADM1, CAMK2N1, CAPN3, CARHSP1, CCDC88A, CCNB1, CDC20, CDC45, CDH11, CDKN2C, CFDP1, CHGB, CHKA, CKS1B, CKS2, CLEC11A, CNDP2, COG7, COL14A1, COL16A1, COL5A2, COL6A1, COL9A3,
COQ8A, CX3CR1, CXCL12, CXCL13, DACT1, DDR2, DHRS2, DIP2C, DLD, DLG5, DLK1, DMTF1, DNMT3B, DTL, ECHDC2, EDNRA, EFHD1, EIF4G1, ENC1, ENOPH1, ENPP1, EVI2A, FEZ2, FMO1, FRZB,
G0S2, GALNT3, GLIPR1, GOLGA8A, GOLGA8H, GOLM1, GPM6B, GREB1, GSTM3, GUCY1A1, HIC2, HILPDA, HIRA, HOMER1, HSPBAP1, IDH1, IGF1, IGFBP4, IGFBP5, IL17RB, INAVA, INPP5F, ISLR, ITGB1BP1, ITM2A,
JAM3, JPT1, KCNJ16, KIF20A, KLF10, KLHL21, KMT5B, KRT18, KRT19, KRT23, KRT8, LAMB1, LAMP5, LDB2, LIMA1, LITAF, LMNB1, LMO2, LMO4, LRRC17, LSM5, LYN, LYPLA1, LYZ, MAPK1,
MB, MBP, MCM6, MDK, METTL9, MFAP4, MGP, MITF, MTCL1, MUC5AC, MXRA7, MYBPC1, MYLK, NAV3, NCALD, NLRP2, NOTCH2NLA, NPIPB3, NR2F2, NRCAM, NREP, OGN, OLFML3, PAK1IP1, PALLD,
PBX3, PCLAF, PCNA, PCSK5, PDE8A, PDLIM3, PDZK1, PEG10, PEG3, PHTF2, PI4KA, PODXL, PPP1R1A, PRKCB, PROM1, PRPF4, PRR11, PTER, PTGER3, PTN, PTS, PTTG1, PUDP, RABEP2, RARRES2,
RBBP8, RBM34, RBM38, RBM47, RBP1, RET, RGS4, RNF125, RPL39L, RRM2, RUFY3, RYBP, SCAF4, SCG5, SCGB2A1, SCNN1A, SCUBE2, SELENOP, SEPHS1, SERPINA1, SERPINE2, SFRP1, SFRP4, SGCD, SIDT2,
SLC26A2, SLC38A1, SNAP25, SOBP, SPARCL1, SPINK1, SPON2, STEAP1, STK39, STUB1, TAGLN, TFF1, TFF3, THBS4, THY1, TLE4, TMEM41B, TMEM70, TMSB15A, TMT1A, TNNI2, TNNT1, TRAPPC3, TSPAN5, TTC39A,
TTN, TXNDC9, UAP1, UBE2S, UTP18, XAF1, ZBTB20, ZDHHC17, ZNF160, ZNF264, ZNF331, ZNF423, ZNF43, ZNF44, ZNF586, ZNF652, ZNF721, ZNF83, ZNF85, ZNF91, ZWINT

Down-regulated or lower (246):
ABCG1, ABLIM1, ACKR1, ADAMDEC1, ADGRE5, ADGRF5, ADH1B, ADIPOR2, AGTR1, AHNAK2, APOC1, AQP9, ARG1, ARHGDIB, ATP10B, ATP5MC2, ATP9A, AVPI1, BAALC, BCL11B, BCL2L14, BGN, BMP2, BMP4, BMP6,
C1QA, C1QB, C1RL, C4BPA, CAPNS1, CASP10, CAVIN2, CCL18, CCL20, CCN2, CD163, CD38, CD3E, CD4, CD55, CD7, CD82, CD9, CDH13, CDH17, CDK2AP1, CDSN, CEACAM6, CEACAM8, CEMIP,
CFTR, CHST7, CIT, CLC, CLCA1, CLCA2, CLU, COMT, COX6B1, CP, CPA3, CPA4, CPS1, CRHBP, CRLF1, CSF1, CSGALNACT1, CST7, CSTB, CTNND1, CXADR, CXCL2, CYBRD1, CYFIP2, CYP1A2,
CYP1B1, DACH1, DCLK1, DEFA5, DEFA6, DEPP1, DHCR24, DLX2, DSC1, E2F2, EBI3, EDF1, EFNA1, EMP1, EPB41L4B, EPS8, ETHE1, ETS2, FABP1, FAIM, FCN3, FLG, FLOT2, FOLR1, GABRB1,
GAPDH, GGA1, GIMAP4, GIMAP5, GIMAP6, GPA33, GPC4, GPRC5A, GPX3, GPX4, GRWD1, GSTO1, GSTZ1, HIGD2A, HLA-DQA1, HMOX1, HP, HPSE, HSD3B2, HSPG2, HTRA2, IDE, IFI30, IFI44L, IFITM1,
IFITM2, IGFBP1, IGFBP2, IKBKE, IKZF1, IL18, IL2RG, IL7R, ITGA8, ITGB4, ITK, ITPRID2, JAG1, JUP, KCNJ2, KCNN4, KRT1, KRT2, KRT6A, LAMP3, LAPTM4B, LCK, LDOC1, LHFPL2, LMO3,
LTBP1, LYPD1, MAP3K7CL, MCTP1, MGLL, MLLT11, MMRN1, MYH9, MYO6, NAT2, NDUFB8, NELL2, NKX2-1, NOTCH3, NRN1, P4HTM, PALMD, PCBP2, PDZD8, PERP, PF4, PHB2, PID1, PIEZO1, PLAC8,
PMEPA1, POF1B, PON3, PPP1R13L, PRG2, PRKCH, PRSS21, PTPRZ1, PXDC1, RABAC1, RELB, RFC2, RNASE1, RNF167, RPL14, RPL35, RPL35A, RPL36, RPS17, RPS25, RRAS, SCARA3, SCD5, SCGB1A1, SELENOW,
SELP, SERF2, SFTPA2, SFTPB, SFTPC, SFTPD, SH3BGRL3, SLC10A1, SLC1A1, SLC39A8, SLCO1B3, SMR3B, SORBS2, SORBS3, SOX9, SPOCK2, SPP1, SRC, SSR4, ST6GALNAC2, STK26, STOM, TAGLN2, TBXA2R, TCIM,
TCTN2, TENT5A, TFPI, TFR2, TGFB1, TGFBI, TIMP4, TLE5, TLN1, TLR4, TM4SF1, TMEM158, TMEM45A, TMOD3, TNIK, TPI1, VSIG4, VWF, WBP2, WIF1, YME1L1

Gene set: Josamycin
